BRCA2 (DataSet_03_029)
Homo sapiens, KnockTF

Method: differential expression after knockdown or knockout of a transcription factor or cofactor; direction is not given

Most changed genes, in the source's order (500):
EGR2, FGF13, KLK6, NELL2, COXFA4L3, FOXI1, APOD, PRSS16, RAI14, AGR3, PSENEN, FREM2, NCKAP5, TFF3, GABBR2, CPLX1, ASCL1, FZD7, KDM1B, CRISPLD1, POLR1G, NFKBIZ, NALF2, SLC39A7, LRP8,
ZXDA, CALCR, MAP4K3, ZNF571, PLEKHH1, SHISA2, KLHL13, RPS6KC1, IFI6, NFE2L3, CAB39L, ACSL1, HPS5, SCUBE2, PRKAR2B, BAX, OTUD6B, TUBB2A, MT4, HPDL, BST2, HTRA1, DCAF17, PM20D2, BSG,
ANXA3, CYP4F22, SLC25A43, SPAG1, MEX3B, MANEAL, C8orf48, GEMIN5, TTC7B, PUS7, MAP3K21, HSD17B6, TRAM1L1, ZNF623, MISO1, ZNF778, KLF10, APCDD1, POLR3F, FAS, TMEM123, RAMP3, KCNE4, TAF1A, LAMB1,
PPID, C4orf46, PKD2, TMEM160, MATN3, CFAP263, TRIM16, NEU2, C1orf210, LENG1, BACE2, GCLM, SOCS6, ATP7B, FAR1, KRT6A, RRP15, LOC257396, WASHC4, FICD, PRKX, TLR5, SCIN, DONSON, COXFA4L2,
RAB33B, CHAC1, PIGW, H1-2, PRPS2, SLK, C9orf40, KIF12, ARPC4, CMTM8, ZIC2, ZNF280C, KLK11, FAIM, NIPSNAP3A, ABCB10, APPL2, LAMC1, GHR, TCHH, GPR158, UBE2S, MALAT1, HES4, ZNF260,
RCN1, MRPL28, SCGB1D2, HOMER1, DDX55, ISOC2, NDRG4, SMAD7, SHPRH, CCNYL1, PANK1, SPDYE2, CHAC2, MICALL1, AKR1C3, TSEN2, PKIA, MAN1A1, BEND3, H4C8, TIGD1, P2RX5, PAK6, MFSD6, UBP1,
TNFRSF21, KLHDC7B, CBLL1, ATRX, GPAT3, PLLP, MUCL1, INTS6L, SLC35F2, ZCCHC9, BTBD3, KBTBD7, GLCE, PPP4C, CDKN2AIP, TMEM65, KLHL7, GPR87, PSMC3, DISP2, GUF1, SLITRK6, L1CAM, NUS1, ADAMTS1,
NUFIP1, ZNF738, ZNF432, MID1IP1, MMP9, HSPA4L, MATCAP1, SASH1, NAA50, SLC41A2, PPP1R15B, PLEKHG1, TNFAIP8, ZNF468, IRGC, REEP3, AP1S1, METTL2B, EPB41L1, ASAP2, PPIL4, CDC7, UBN1, SMAD1, ADORA2B,
STK39, EXOC8, CHUK, RHOBTB1, CXCR4, PPRC1, FUT1, GSC, PSAT1, ANP32E, EFEMP1, ABHD15, TPTE, C6orf141, CTRL, SERTAD3, HAPLN1, ACP5, ZYX, H3C2, FCRLB, HPS3, FBXL19, IGF1R, H2BC6,
FBXL9P, IFRD1, PRDX5, NETO2, MAST1, IGDCC4, SLC16A9, LYPD6B, TTC9, FAM8A1, BCAS1, FOXD1, BATF2, F2RL1, DNAJC17, TMEM38B, INPP5E, FAAH2, CCDC78, TMEM87B, POP1, SOCS2, RFXAP, C9orf78, MAK16,
BBS10, TMEM68, ID1, RRAGD, PDZD8, ZNF879, ANKRD36B, EVPL, EML1, BIRC6, HOXB2, STEAP3, HEATR5A, PLBD1, ATP6V0A4, H4C5, CMPK2, SULF1, BNIP2, MAP3K9, TRIM59, RRS1, DNM1, EFR3A, TBC1D17,
SERP1, BIK, H2AC8, KLHDC3, ZBTB9, KATNAL1, MBTPS1, AMD1, UPP1, NECTIN4, LINC02901, ARHGEF6, RAB39B, RASL11A, TXNIP, KBTBD11, ARHGAP36, PSMD6, PEX12, ZNF35, RABAC1, KIF22, ZNF708, TLE2, PGBD1,
H2AC14, UAP1L1, MALT1, ZNF616, AFAP1, LYSMD2, ZNF30, SGMS2, GNPDA2, DYNLL2, ELF4, PPIB, YPEL3, PPP1R13L, PCDHB1, CTSD, TNFRSF12A, TFF1, PDZD4, KRT80, ARL13B, CIRSR, RNF149, GGT5, C1orf174,
ABCC3, MTR, HECTD3, FHOD1, PPP1R10, FABP5, RBAK, ZNF25, OXCT1, VASN, FUS, PTGES2, OR51I2, RLIM, B4GALT5, ATXN7L3B, NFXL1, CFAP184, PGM2L1, TRIB2, SH2B3, VAMP5, TTR, WNT2B, ZNHIT1,
ZNF275, ALDH2, MPZL2, LBR, ACADM, P3H4, RRAS2, ZNRF3, ZNF304, USF1, EAF1, ME2, NAGK, UBQLN2, GMCL1, RIT1, SLC4A3, MOCS2, TET1, RORC, ELAPOR1, CTNNAL1, S100A2, FHL1, KIAA1586,
P2RY6, SHISA9, GALR2, GNB2, GYS1, NANP, SNAPC2, CDK8, ZNF687, CS, KIF2A, LOC100190986, CHCHD10, MORC4, ABCE1, FAM120A, SOX2, NAA38, UCA1, ZMYM1, CCDC137, C1orf52, ZNF354A, AGL, ARL15,
KPNA4, ZNF526, ACTL6A, SCAND1, SV2A, FOXA1, CCL26, BRD2, UBE2Q2, RPAP1, DPM2, ATP6V0D1, TP53INP2, FMR1, CYB561, MRPL19, CNOT6, ZNF185, MAP7D1, RFX7, TMEM9, PAK2, KDM2B, PPIP5K2, BANF1,
DHRS11, RPS6KA3, CHRM4, VSIG10L, HAND2, SH3D19, CCNJ, TMEM106C, SLC25A32, MARS2, SGK1, AP2S1, OPTN, PREP, LPIN2, ZMYM4, ERI3, RAVER1, MAGEE1, NKAP, CLIC3, MIGA1, AP3B2, GALNT7, COL3A1,
H3C8, GPX4, IL17D, MYD88, TRAPPC6A, NPNT, SEPTIN10, WDR20, ZNF256, CLPTM1, UBA2, HSPA13, LOC100272216, NAP1L1, SLC16A8, DTX3L, DDHD2, ZP2, PRMT3, MYEOV, BHMT, AIDA, AIMP1, MYO5C, H2BC4,
RBMS1, LYSMD3, DNAJB9, NAP1L2, MYO18B, ZBTB26, TBX4, AURKB, P2RY4, PTDSS1, ENPEP, CYP27B1, CASKIN2, ALG6, XAB2, PSMB8, TEX56P, TOX2, ZHX1, FKBP2, LOC284798, TUBB6, IFI27, RASEF, AGPAT2
